# CPC005 HT29 24H-metergoline-10.0

Organism: Homo sapiens
Source: Enrichr library LINCS L1000 Chem Pert
Set type: genes differentially expressed after treatment with a drug or compound
Resource: https://clue.io/

Up-regulated or higher (70):
- GPR22 (G protein-coupled receptor 22)
- PLS1 (plastin 1)
- CASP6 (caspase 6)
- FUBP1 (far upstream element binding protein 1)
- SRGN (serglycin)
- COMMD8 (COMM domain containing 8)
- CLPX (caseinolytic mitochondrial matrix peptidase chaperone subunit X)
- CCDC144A (coiled-coil domain containing 144A)
- SMC1A (structural maintenance of chromosomes 1A)
- BBX (BBX high mobility group box domain containing)
- AP3S2 (adaptor related protein complex 3 subunit sigma 2)
- RPL31 (ribosomal protein L31)
- PODXL (podocalyxin like)
- NALF2 (NALCN channel auxiliary factor 2)
- CREB1 (cAMP responsive element binding protein 1)
- CYP1A2 (cytochrome P450 family 1 subfamily A member 2)
- DNAJC9 (DnaJ heat shock protein family (Hsp40) member C9)
- SLC22A5 (solute carrier family 22 member 5)
- FZD9 (frizzled class receptor 9)
- DNAJC6 (DnaJ heat shock protein family (Hsp40) member C6)
- FOXI1 (forkhead box I1)
- AKR1C2 (aldo-keto reductase family 1 member C2)
- ALDH3B1 (aldehyde dehydrogenase 3 family member B1)
- NAXD (NAD(P)HX dehydratase)
- XIST (X inactive specific transcript)
- CDC14A (cell division cycle 14A)
- ASRGL1 (asparaginase and isoaspartyl peptidase 1)
- CAV1 (caveolin 1)
- NOTCH1 (notch receptor 1)
- DNMT3L (DNA methyltransferase 3 like)
- C5 (complement C5)
- ARID4B (AT-rich interaction domain 4B)
- GHR (growth hormone receptor)
- CRY2 (cryptochrome circadian regulator 2)
- RIMS2 (regulating synaptic membrane exocytosis 2)
- CBFA2T2 (CBFA2/RUNX1 partner transcriptional co-repressor 2)
- DSG2 (desmoglein 2)
- JUN (Jun proto-oncogene, AP-1 transcription factor subunit)
- PLXDC1 (plexin domain containing 1)
- CSF2RA (colony stimulating factor 2 receptor subunit alpha)
- CBLL1 (Cbl proto-oncogene like 1)
- CCZ1 (CCZ1 vacuolar protein trafficking and biogenesis associated)
- BRD3OS (BRD3 opposite strand)
- SNCA (synuclein alpha)
- CRB1 (crumbs cell polarity complex component 1)
- CACNA1D (calcium voltage-gated channel subunit alpha1 D)
- ATG3 (autophagy related 3)
- PTGDR (prostaglandin D2 receptor)
- CLEC16A (C-type lectin domain containing 16A)
- DBF4 (DBF4-CDC7 kinase regulatory subunit)
- APOE (apolipoprotein E)
- SLC22A1 (solute carrier family 22 member 1)
- DLGAP1 (DLG associated protein 1)
- ALG12 (ALG12 alpha-1,6-mannosyltransferase)
- DSP (desmoplakin)
- PROS1 (protein S)
- SLC30A10 (solute carrier family 30 member 10)
- ADH5 (alcohol dehydrogenase 5 (class III), chi polypeptide)
- RNASEH2A (ribonuclease H2 subunit A)
- GINS3 (GINS complex subunit 3)
- ALOX5AP (arachidonate 5-lipoxygenase activating protein)
- GNG13 (G protein subunit gamma 13)
- TBC1D1 (TBC1 domain family member 1)
- ACTL7A (actin like 7A)
- BATF (basic leucine zipper ATF-like transcription factor)
- SLC29A1 (solute carrier family 29 member 1 (Augustine blood group))
- IQSEC3 (IQ motif and Sec7 domain ArfGEF 3)
- APOL5 (apolipoprotein L5)
- CACNB1 (calcium voltage-gated channel auxiliary subunit beta 1)
- TRIM13 (tripartite motif containing 13)

Down-regulated or lower (42):
DRD3, ATP6V1D, ADRB1, PRY, JMJD6, BABAM2, ADAM3A, GPC1, NOP14-AS1, ADRA1A, ITGA2B, ECHDC1, NPRL3, GATA3, TXNL4B, PGRMC1, DYRK1A, DRAM1, GJB3, CTNNAL1, IL16, RASGRP2, CD4, ITM2B, PTPN21,
SNTB2, TARBP1, SEC61A2, FAM234B, KAT7, FAM120A, IGFALS, CDC42, BDH2, PPWD1, BUB1B, AURKA, FOLH1, LINC00588, GPX7, CALCOCO1, VPS26C
